Silenced gene: CAPN1
Species: Homo sapiens
Database: CM4AI KOLF21J CRISPRi Gene Perturbation Atlas, Harmonizome

Up-regulated genes (197):
AANAT, ACAP1, ACE2, ADGB, ADGRF1, ADRM1, AGR3, AGXT2, AKR1C1, ALOXE3, ANAPC10, ANK3, ANKRD62, ANKUB1, AOC3, AP1G2, AP4E1, ARX, ATF5, ATF7IP, ATOH8, B4GALNT1, BHLHE40, BSND, C13orf42,
C16orf78, C1orf141, C1QTNF2, C5orf46, CBLN2, CD22, CFAP299, CHRDL2, CHRNA1, CHRNA6, CKS2, CLDN22, CMTM4, CNR2, COL11A1, CRX, CRYBG1, CST5, CYTH4, DBF4B, DCAF1, DEFA5, DENND2C, DMBX1, DNASE2,
DRD2, DSPP, DUOXA1, DYNAP, EML4, F9, FABP1, FAM186A, FAM53A, FAM9C, FCGR2A, FOXI2, GAD2, GCM2, GEM, GFI1, GOLGA8H, GPHN, GPR33, GPR62, GPR75, GRIA2, GRIN3B, HAO2, HEPN1,
ICAM3, IFIT1B, IGFL2, IL12RB1, IL31RA, IL36G, INSRR, ISL1, ITIH6, IZUMO3, KCNS1, KIAA1217, KRTAP5-7, L1TD1, LIPK, LOC124900192, LOC124905976, LRCOL1, LRRC63, LRRN4CL, MAB21L1, MBD3L3, MC5R, MLC1, MMP1,
MOV10L1, MPP4, MRC2, MT3, MYO5C, MZB1, NAT10, NEUROD2, NMUR1, NPR3, NT5C1A, NUSAP1, NUTM2B, NXNL1, OLIG2, OR10V1, OR13G1, OR1C1, OR2A2, OR2AT4, OR4M2, OR51I2, OR51M1, OR56B1, OR5BS1,
OR6B1, ORM2, OTOGL, OTP, OVCH1, PCDHB7, PDP1, PDYN, PDZD4, PDZD9, PGBDF, PICK1, PLAAT2, PLK4, PNCK, PNMA5, PRB4, PRPH, PRSS21, PSCA, RASSF8, RBM20, RBM3, RDH8, REST,
RHOXF2, RIIAD1, RTBDN, SACK1F, SDR42E1, SERPINB2, SH2D6, SLC23A1, SMIM5, SMYD3, SP5, SPATS1, SPI1, SPINK13, SPIRE1, SSMEM1, TAF12, TAF9B, TAS2R13, TBC1D3I, TBX1, TBX5, TLE6, TLR8, TMEM238L,
TMEM52B, TMPRSS11F, TMPRSS6, TNK2, TNN, TOMM20L, TSHZ1, TSPAN1, TTLL11, TWIST1, UTS2, UTS2R, VCX3B, WFDC1, WNK3, WNT10B, XAGE3, ZNF132, ZNF148, ZNF322, ZNF596, ZPLD1
